Organism: Homo sapiens
Source: Enrichr library LINCS L1000 Chem Pert
Set type: genes differentially expressed after treatment with a drug or compound
Resource: https://clue.io/

Up-regulated or higher (87):
- CPD (carboxypeptidase D)
- FAM149B1 (family with sequence similarity 149 member B1)
- IFT122 (intraflagellar transport 122)
- GYS1 (glycogen synthase 1)
- NPEPL1 (aminopeptidase like 1)
- AASS (aminoadipate-semialdehyde synthase)
- SH3BP5 (SH3 domain binding protein 5)
- BAP1 (BRCA1 associated deubiquitinase 1)
- TANC2 (tetratricopeptide repeat, ankyrin repeat and coiled-coil containing 2)
- JPT2 (Jupiter microtubule associated homolog 2)
- MTMR7 (myotubularin related protein 7)
- IL22RA1 (interleukin 22 receptor subunit alpha 1)
- NR3C1 (nuclear receptor subfamily 3 group C member 1)
- UBR7 (ubiquitin protein ligase E3 component n-recognin 7)
- KBTBD2 (kelch repeat and BTB domain containing 2)
- ATP2B1 (ATPase plasma membrane Ca2+ transporting 1)
- ASAP2 (ArfGAP with SH3 domain, ankyrin repeat and PH domain 2)
- HYAL4 (hyaluronidase 4)
- RPA1 (replication protein A1)
- PLCE1 (phospholipase C epsilon 1)
- SEC63 (SEC63 protein translocation regulator)
- NPHP4 (nephrocystin 4)
- ADRA2B (adrenoceptor alpha 2B)
- SOX11 (SRY-box transcription factor 11)
- MYO10 (myosin X)
- REEP4 (receptor accessory protein 4)
- ATG9A (autophagy related 9A)
- WSB1 (WD repeat and SOCS box containing 1)
- LOC100170939
- CEBPD (CCAAT enhancer binding protein delta)
- SLC5A6 (solute carrier family 5 member 6)
- KRIT1 (KRIT1 ankyrin repeat containing)
- KCND3 (potassium voltage-gated channel subfamily D member 3)
- KAZALD1 (Kazal type serine peptidase inhibitor domain 1)
- ATP1B1 (ATPase Na+/K+ transporting subunit beta 1)
- NBR1 (NBR1 autophagy cargo receptor)
- ZNRF4 (zinc and ring finger 4)
- RREB1 (ras responsive element binding protein 1)
- LRRC14 (leucine rich repeat containing 14)
- RPAP1 (RNA polymerase II associated protein 1)
- IGFBP1 (insulin like growth factor binding protein 1)
- ACTG1 (actin gamma 1)
- ASRGL1 (asparaginase and isoaspartyl peptidase 1)
- HUS1 (HUS1 checkpoint clamp component)
- CPSF4 (cleavage and polyadenylation specific factor 4)
- NPRL2 (NPR2 like, GATOR1 complex subunit)
- CCR9 (C-C motif chemokine receptor 9)
- LMO4 (LIM domain only 4)
- CEP76 (centrosomal protein 76)
- MEIS3P1 (Meis homeobox 3 pseudogene 1)
- PKLR (pyruvate kinase L/R)
- CEP72 (centrosomal protein 72)
- L1CAM (L1 cell adhesion molecule)
- WASHC3 (WASH complex subunit 3)
- BLTP1 (bridge-like lipid transfer protein family member 1)
- NOX4 (NADPH oxidase 4)
- PDGFRA (platelet derived growth factor receptor alpha)
- HSPA1L (heat shock protein family A (Hsp70) member 1 like)
- ACSBG1 (acyl-CoA synthetase bubblegum family member 1)
- PRPF4 (pre-mRNA splicing tri-snRNP complex factor PRPF4)
- B9D2 (B9 domain containing 2)
- ATP2C1 (ATPase secretory pathway Ca2+ transporting 1)
- NCR3 (natural cytotoxicity triggering receptor 3)
- HLTF (helicase like transcription factor)
- ARPC2 (actin related protein 2/3 complex subunit 2)
- ADRA2A (adrenoceptor alpha 2A)
- PNMA2 (PNMA family member 2)
- KDM5B (lysine demethylase 5B)
- MT1G (metallothionein 1G)
- WNT7A (Wnt family member 7A)
- KDM4C (lysine demethylase 4C)
- CCND2 (cyclin D2)
- XK (X-linked Kx blood group antigen, Kell and VPS13A binding protein)
- METTL4 (methyltransferase 4, N6-adenosine)
- ATP6V0E1 (ATPase H+ transporting V0 subunit e1)
- CARMIL1 (capping protein regulator and myosin 1 linker 1)
- CYLD (CYLD lysine 63 deubiquitinase)
- AQP1 (aquaporin 1 (Colton blood group))
- PTN (pleiotrophin)
- NEU2 (neuraminidase 2)
- ADH5 (alcohol dehydrogenase 5 (class III), chi polypeptide)
- LAMB4 (laminin subunit beta 4)
- IFNGR1 (interferon gamma receptor 1)
- MAP2K2 (mitogen-activated protein kinase kinase 2)
- CDH3 (cadherin 3)
- HEBP1 (heme binding protein 1)
- WSB2 (WD repeat and SOCS box containing 2)

Down-regulated or lower (30):
AKR1C1, AMZ2, ANXA11, ATP8B2, ATP8B4, ATXN1, BAD, BCAT2, BTBD7, CBFA2T2, COL8A1, COPB2, DENR, DHRS2, DKC1, DSN1, DVL3, FAM114A2, FKBP4, GEMIN8, HHEX, HSPH1, IGHM, IGL, MELK,
OXCT1, PSMC6, PVRIG, TFPI, TIMM17B

Gene list: CPC006 SW620 6H-BRD-K08316444-0.63
